Set: Cyclosporin A_C-33 A
Species: Homo sapiens
Database: Harmonizome dataset Tahoe Therapeutics Tahoe 100M Perturbation Atlas
Description: Cyclosporin A perturbation in C-33 A cell line (Tahoe Therapeutics)
Set type: drug perturbation
Association: gene-drug perturbation associations by differential expression of gene following drug perturbation
Measurement: gene expression by RNA-seq

Increased expression (100):
- GBE1 (1,4-alpha-glucan branching enzyme 1)
- EEF2 (eukaryotic translation elongation factor 2)
- UBR5 (ubiquitin protein ligase E3 component n-recognin 5)
- PABPC1 (poly(A) binding protein cytoplasmic 1)
- RBPJ (recombination signal binding protein for immunoglobulin kappa J region)
- NPAS3 (neuronal PAS domain protein 3)
- DDX17 (DEAD-box helicase 17)
- NGLY1 (N-glycanase 1)
- HELZ (helicase with zinc finger)
- RPL3 (ribosomal protein L3)
- KMT2C (lysine methyltransferase 2C)
- HSP90B1 (heat shock protein 90 beta family member 1)
- CABIN1 (calcineurin binding protein 1)
- DST (dystonin)
- PTTG1IP (PTTG1 interacting protein)
- NUP58 (nucleoporin 58)
- ARFGEF3 (ARFGEF family member 3)
- RERE (arginine-glutamic acid dipeptide repeats)
- GYS1 (glycogen synthase 1)
- PIAS2 (protein inhibitor of activated STAT 2)
- TAF15 (TATA-box binding protein associated factor 15)
- EFNA5 (ephrin A5)
- ALDH7A1 (aldehyde dehydrogenase 7 family member A1)
- GNPDA1 (glucosamine-6-phosphate deaminase 1)
- PFKFB4 (6-phosphofructo-2-kinase/fructose-2,6-biphosphatase 4)
- P4HA1 (prolyl 4-hydroxylase subunit alpha 1)
- SREBF2 (sterol regulatory element binding transcription factor 2)
- NEBL (nebulette)
- HNRNPA1 (heterogeneous nuclear ribonucleoprotein A1)
- PTPRF (protein tyrosine phosphatase receptor type F)
- OGA (O-GlcNAcase)
- BNIP3 (BCL2 interacting protein 3)
- MACF1 (microtubule actin crosslinking factor 1)
- GAPDH (glyceraldehyde-3-phosphate dehydrogenase)
- SCD (stearoyl-CoA desaturase)
- CDK19 (cyclin dependent kinase 19)
- CTNNA2 (catenin alpha 2)
- P4HB (prolyl 4-hydroxylase subunit beta)
- JARID2 (jumonji and AT-rich interaction domain containing 2)
- ATRN (attractin)
- TBC1D9B (TBC1 domain family member 9B)
- FOXO3 (forkhead box O3)
- TANC2 (tetratricopeptide repeat, ankyrin repeat and coiled-coil containing 2)
- KMT2D (lysine methyltransferase 2D)
- SUN1 (Sad1 and UNC84 domain containing 1)
- SMYD3 (SET and MYND domain containing 3)
- RPLP0 (ribosomal protein lateral stalk subunit P0)
- YEATS2 (YEATS domain containing 2)
- EGLN1 (egl-9 family hypoxia inducible factor 1)
- PRKRIP1 (PRKR interacting protein 1)
- DDX6 (DEAD-box helicase 6)
- SRSF4 (serine and arginine rich splicing factor 4)
- PTCH1 (patched 1)
- HNRNPR (heterogeneous nuclear ribonucleoprotein R)
- TBC1D22A (TBC1 domain family member 22A)
- PTK2 (protein tyrosine kinase 2)
- VPS13A (vacuolar protein sorting 13 homolog A)
- BNIP3L (BCL2 interacting protein 3 like)
- EEF1A1 (eukaryotic translation elongation factor 1 alpha 1)
- KDM4B (lysine demethylase 4B)
- CEP250 (centrosomal protein 250)
- WSB1 (WD repeat and SOCS box containing 1)
- HSPA8 (heat shock protein family A (Hsp70) member 8)
- TPM3 (tropomyosin 3)
- KDM6A (lysine demethylase 6A)
- CAMTA1 (calmodulin binding transcription activator 1)
- FUS (FUS DNA/RNA binding protein)
- FAT1 (FAT atypical cadherin 1)
- PNN (pinin, desmosome associated protein)
- SRRM2 (serine/arginine repetitive matrix 2)
- INSIG2 (insulin induced gene 2)
- WDPCP (WD repeat containing planar cell polarity effector)
- LENG8 (leukocyte receptor cluster member 8)
- AUTS2 (activator of transcription and developmental regulator AUTS2)
- CCNY (cyclin Y)
- DPYSL2 (dihydropyrimidinase like 2)
- APLP2 (amyloid beta precursor like protein 2)
- VEGFA (vascular endothelial growth factor A)
- ERO1A (endoplasmic reticulum oxidoreductase 1 alpha)
- ATP9A (ATPase phospholipid transporting 9A)
- PDIA3 (protein disulfide isomerase family A member 3)
- SEC63 (SEC63 protein translocation regulator)
- PRRC2B (proline rich coiled-coil 2B)
- DYNC1H1 (dynein cytoplasmic 1 heavy chain 1)
- HILPDA (hypoxia inducible lipid droplet associated)
- PDIA6 (protein disulfide isomerase family A member 6)
- BRWD3 (bromodomain and WD repeat domain containing 3)
- KIAA1958 (KIAA1958)
- HNRNPUL2 (heterogeneous nuclear ribonucleoprotein U like 2)
- FLNA (filamin A)
- CANX (calnexin)
- AGAP1 (ArfGAP with GTPase domain, ankyrin repeat and PH domain 1)
- CKAP5 (cytoskeleton associated protein 5)
- RAD23B (RAD23 nucleotide excision repair protein B)
- SS18L1 (SS18L1 subunit of BAF chromatin remodeling complex)
- NKTR (natural killer cell triggering receptor)
- SMC1A (structural maintenance of chromosomes 1A)
- PDE8A (phosphodiesterase 8A)
- TENM2 (teneurin transmembrane protein 2)
- KIF13A (kinesin family member 13A)

Decreased expression (100):
- ERBB4 (erb-b2 receptor tyrosine kinase 4)
- STAT1 (signal transducer and activator of transcription 1)
- HSP90AA1 (heat shock protein 90 alpha family class A member 1)
- SLIT2 (slit guidance ligand 2)
- SEMA3D (semaphorin 3D)
- CTNNA3 (catenin alpha 3)
- PDE4D (phosphodiesterase 4D)
- RIGI (RNA sensor RIG-I)
- IFI6 (interferon alpha inducible protein 6)
- IMMP2L (inner mitochondrial membrane peptidase subunit 2)
- RAD51B (RAD51 paralog B)
- RPLP1 (ribosomal protein lateral stalk subunit P1)
- CELF2 (CUGBP Elav-like family member 2)
- HMGB1 (high mobility group box 1)
- PRICKLE1 (prickle planar cell polarity protein 1)
- RPL12 (ribosomal protein L12)
- VCL (vinculin)
- RPS24 (ribosomal protein S24)
- MLIP (muscular LMNA interacting protein)
- ZNF608 (zinc finger protein 608)
- CASK (calcium/calmodulin dependent serine protein kinase)
- DNAH14 (dynein axonemal heavy chain 14)
- SHROOM3 (shroom family member 3)
- APBB2 (amyloid beta precursor protein binding family B member 2)
- DDX5 (DEAD-box helicase 5)
- PARP14 (poly(ADP-ribose) polymerase family member 14)
- ZNF644 (zinc finger protein 644)
- SETX (senataxin)
- TCF12 (transcription factor 12)
- VMP1 (vacuole membrane protein 1)
- RPS21 (ribosomal protein S21)
- EIF2AK2 (eukaryotic translation initiation factor 2 alpha kinase 2)
- AHI1 (Abelson helper integration site 1)
- RBBP6 (RB binding protein 6, ubiquitin ligase)
- MYL12B (myosin light chain 12B)
- PTMA (prothymosin alpha)
- SOX4 (SRY-box transcription factor 4)
- EXT1 (exostosin glycosyltransferase 1)
- MIPOL1 (mirror-image polydactyly 1)
- RPL34 (ribosomal protein L34)
- RPS2 (ribosomal protein S2)
- VIM (vimentin)
- RPLP2 (ribosomal protein lateral stalk subunit P2)
- ZSWIM6 (zinc finger SWIM-type containing 6)
- PHF14 (PHD finger protein 14)
- ITSN1 (intersectin 1)
- RPS6 (ribosomal protein S6)
- FBXL7 (F-box and leucine rich repeat protein 7)
- CRK (CRK proto-oncogene, adaptor protein)
- EIF4G3 (eukaryotic translation initiation factor 4 gamma 3)
- DCDC2 (doublecortin domain containing 2)
- POLA1 (DNA polymerase alpha 1, catalytic subunit)
- HSPD1 (heat shock protein family D (Hsp60) member 1)
- RPL35A (ribosomal protein L35a)
- EIF4G2 (eukaryotic translation initiation factor 4 gamma 2)
- FBXO11 (F-box protein 11)
- RPS20 (ribosomal protein S20)
- NID1 (nidogen 1)
- PNPT1 (polyribonucleotide nucleotidyltransferase 1)
- ZNFX1 (zinc finger NFX1-type containing 1)
- RPL19 (ribosomal protein L19)
- PMP22 (peripheral myelin protein 22)
- RPL28 (ribosomal protein L28)
- CCSER1 (coiled-coil serine rich protein 1)
- VWA8 (von Willebrand factor A domain containing 8)
- RPS28 (ribosomal protein S28)
- CARD18 (caspase recruitment domain family member 18)
- NFE2L2 (NFE2 like bZIP transcription factor 2)
- CADM2 (cell adhesion molecule 2)
- NFAT5 (nuclear factor of activated T cells 5)
- CBX3 (chromobox 3)
- NALF1 (NALCN channel auxiliary factor 1)
- DOCK3 (dedicator of cytokinesis 3)
- SRSF10 (serine and arginine rich splicing factor 10)
- RABGAP1L (RAB GTPase activating protein 1 like)
- U2SURP (U2 snRNP associated SURP domain containing)
- BRAF (B-Raf proto-oncogene, serine/threonine kinase)
- ITFG1 (integrin alpha FG-GAP repeat containing 1)
- PMEPA1 (prostate transmembrane protein, androgen induced 1)
- RSRC1 (arginine and serine rich coiled-coil 1)
- RANBP17 (RAN binding protein 17)
- RPL35 (ribosomal protein L35)
- MAGEA4 (MAGE family member A4)
- FHIT (fragile histidine triad diadenosine triphosphatase)
- HSP90AB1 (heat shock protein 90 alpha family class B member 1)
- ANKRD33B (ankyrin repeat domain 33B)
- NAA15 (N-alpha-acetyltransferase 15, NatA auxiliary subunit)
- PABPC4 (poly(A) binding protein cytoplasmic 4)
- ISG15 (ISG15 ubiquitin like modifier)
- SMC4 (structural maintenance of chromosomes 4)
- HP1BP3 (heterochromatin protein 1 binding protein 3)
- DTNB (dystrobrevin beta)
- ZC3HAV1 (zinc finger CCCH-type containing, antiviral 1)
- PHLPP1 (PH domain and leucine rich repeat protein phosphatase 1)
- RPL31 (ribosomal protein L31)
- TUBB4B (tubulin beta 4B class IVb)
- NOP56 (NOP56 ribonucleoprotein)
- ZFAND3 (zinc finger AN1-type containing 3)
- RERG (RAS like estrogen regulated growth inhibitor)
- SIPA1L1 (signal induced proliferation associated 1 like 1)
